CDK1
Homo sapiens, Harmonizome dataset LINCS L1000 CMAP CRISPR Knockout Consensus Signatures

cyclin-dependent kinase 1. The protein encoded by this gene is a member of the Ser/Thr protein kinase family. This protein is a catalytic subunit of the highly conserved protein kinase complex known as M-phase promoting factor (MPF), which is essential for G1/S and G2/M phase transitions of eukaryotic cell cycle. Mitotic cyclins stably associate with this protein and function as regulatory subunits. The kinase activity of this protein is controlled by cyclin accumulation and destruction through the cell cycle. The phosphorylation and dephosphorylation of this protein also play important regulatory roles in cell cycle control. Alternatively spliced transcript variants encoding different isoforms have been found for this gene. [provided by RefSeq, Mar 2009] (NCBI Entrez Gene Database, 983)

Link: https://ncbi.nlm.nih.gov/gene/983
Set type: gene perturbation
Association: gene-gene associations by differential expression of gene A following perturbation of gene B
Measurement: gene expression by L1000 assay

Increased expression (249):
SFRP1, MT1E, MT1G, CXCL8, MT1F, ISG15, MT1X, GPRC5A, AOC1, TM4SF1, MT1H, IGFBP6, IFI6, LGALS3BP, MT1HL1, MT1M, TNFSF10, SLC1A1, MX1, CRYAB, GPX3, TFPI2, JCHAIN, PEBP1, H2AC6,
BMP2, IFI27, CD59, SLC4A4, UCHL1, IFIT1, SERPINA1, GRN, MALL, ADD3, H2BC5, PADI2, TRIM22, CDKN1A, ID3, IFI44L, FN1, EFEMP1, LBH, ALCAM, SP110, NT5E, PSMB8, CSGALNACT1, HBEGF,
PITX3, UBE2L6, GRB7, RBM47, CTSS, CEACAM7, RGS4, LXN, SLC2A10, IL1B, ANXA1, MVP, SMAD3, SP100, IKBKE, IGFBP5, PENK, AREG, HERC6, KCNJ16, GABRP, TMEM59, TSC22D1, SLPI, SCD5,
LCN2, ADAM10, STC2, OAS1, MGP, CEACAM1, NMRK1, PHLDA1, OPN3, KRT15, OAS2, CLCA4, COBL, SIRPA, MT2A, ISG20, IGFBP4, LAMP3, ALDH5A1, AQP1, AK1, CLTB, TSPAN1, SPOCK1, TST,
ERAP2, SCPEP1, P4HA2, OPHN1, ATP6V0E1, LYPD1, SPTBN1, AKR1B10, CDH1, TNS3, DKK3, SGK1, HSD17B2, ECM1, IL7R, GLIPR1, IFIT3, KRCC1, GM2A, MYO1C, NTRK2, MDK, ZFP36L2, ATP6V1H, PI3,
MAP1LC3B, TSPAN3, IFI16, TSPAN8, STAT1, KLK10, ASCL1, SP140L, C14orf132, EPCAM, SERINC3, RCAN1, CCNB2, SLC26A2, IL6, SPRED2, ABCA8, VAMP8, EPS8L2, FABP1, MAL, CXCR4, LMO3, SOX10, CSRP1,
RTCA, GNS, MYBPC1, FXYD3, LPIN1, CTSB, MFSD1, KLK11, ADGRG1, CENPE, APOBEC3B, CFI, PARP12, GGT1, IGLL1, ITGA3, ITM2C, SERPINA5, MYOF, ITGA6, ABCC3, CD9, SLC26A3, CNOT4, ACSF2,
DHCR24, LEPROT, MX2, EMP1, S100A10, ZMAT3, COL9A3, HLA-B, CD44, CLIC5, PXDN, ATF3, PBX3, THBS1, TDRD7, SRPX, SLC18A1, SLC16A4, ATP9A, CXCL2, SCRG1, CX3CL1, LIF, APOLD1, NUDT9,
ANXA2P2, PAPSS2, LTBP2, DHRS3, YPEL5, TAX1BP1, LPXN, TFPI, IFIH1, SAT1, BMP7, BEX1, IFI44, EIF2S3, GABARAPL1, CAMK2N1, KIF14, TMBIM1, ARL6IP1, GPER1, TRIM38, HMMR, FAM171A1, LRP4, ADAMTS1,
TMBIM6, LY75, FGF13, ARPC1B, ASPM, FXYD5, NEU1, DGKA, ANPEP, PDGFA, DTX4, SERPINA3, SAMD9, ERP44, H2BC12, TRIP12, PRSS23, NPC2, INAVA, EXT1, LEF1, POLDIP2, NBR1, CHRDL1

Decreased expression (250):
CDK1, SSBP2, CDCA4, CXCL9, GAS1, ZWINT, POLE2, DACH1, CCNE2, CXCL14, ZDHHC6, RPS4Y1, C2CD5, EMX2, H2AZ1, MAP7, F13A1, GINS2, RRM2, PTGER3, SKP2, THAP12, DDX39A, SELENOP, NHS,
RFC4, ASNS, FEN1, COL10A1, DICER1, EZH2, USP1, PAXIP1, CD40, IRAK3, RARRES2, WT1, TUBGCP3, KDM5D, RAP2C, BMI1, GATM, SLC37A4, AURKB, POGLUT2, AKAP8, SFN, RBM3, CDC45, NQO2,
EFHC2, ISOC1, GINS1, H2AX, ITGB3BP, LAPTM4B, CHKB, TEX30, FBL, DCHS1, DNAJC9, AKR1B1, SERPINF1, TNFSF13B, UTP18, NUP54, SLBP, CSTF2T, PTBP1, ESR1, GNA11, SPRY1, TFAM, AKR7A2, ASPN,
HOXC6, PDLIM3, RLIG1, TRIB3, GGCT, MCM3, RNASEH2A, EEF1E1, BCHE, CD36, PRIM1, GRIA2, PRDX2, GARS1, TMPO, INPP5A, PTPN13, PCNA, SRSF1, EPHX3, PAN2, MCM2, TYMS, CYP2B6, RAD9A,
STK26, HS2ST1, REEP1, MRPL12, TRIM13, PGAM1, ABCB6, PLXNC1, SUB1, ABHD17A, MCM6, TMEM126B, TRA2B, CDC7, IPO5, SERPING1, LIG1, NUP107, PLCXD1, DLG5, ANKRD10, SHMT2, RNF138, COXFA4L2, RPS6KB2,
SETMAR, EDNRA, PFN1, TSEN2, CCNF, DCLK1, ARGLU1, RHOBTB1, TPM4, FASN, RPIA, CDKN2C, ENOPH1, S100A2, PYCR1, DUT, PLEKHF2, RPL10, TDO2, NSMCE4A, TIMM13, TARDBP, DUSP2, CRY1, HHEX,
EXOSC8, MAPK6, CYP2A6, COPS4, PLXDC1, UBR7, SNAI2, RRP15, PMM2, SAXO6, HLTF, NVL, ZBTB18, SHOX2, CXCL10, CCL19, FBXO5, FASTKD3, DGKZ, ESD, SNRPD1, LMNB2, PCLAF, TTI1, DKK2,
ZNF239, HNRNPR, SLC39A8, VPS72, NYNRIN, RAF1, HSPA14, OSR2, MTHFD1, TRIM28, NREP, POLD3, SLC27A5, HOPX, THAP7, ENPEP, ABCE1, DDX3Y, RANBP1, MCMBP, SLC6A8, PRMT1, ADAMTS3, DEK, MRPL9,
HS3ST1, EXPH5, HIC2, CEP15, FCGR2A, PMF1, MRPS12, DAZAP1, SGMS1, KLF3-AS1, TUBB2A, MCM5, DNAAF2, TUBG1, MTRR, PHGDH, MCUB, RAB11FIP2, NOL11, DGCR8, SRSF6, ATP5F1D, LRRC40, ENTR1, DCN,
ATMIN, PPRC1, BRD2, RBBP8, RCAN2, GCH1, DEGS1, EDRF1, TUBA3D, AMD1, PHKA2, MCM7, VCPKMT, YEATS4, ILF2, ACTL6A, UBE2E3, IMPA2, TRMT5, ANKRD49, FRZB, LSM6, MGAT2, MIOS, RTL8A
